Gene set: VU-0365117-1
Species: Homo sapiens
Database: Enrichr library LINCS L1000 Chem Pert Consensus Sigs
Set type: genes differentially expressed after treatment with a drug or compound
Resource: https://maayanlab.cloud/sigcom-lincs/#/Download

Up-regulated or higher (245):
ABLIM1, ACOT9, ACTN4, AGTPBP1, AHNAK2, AK4, AKT3, ALCAM, AMOTL2, ANXA3, AOX1, AREG, ATF3, ATP1B3, ATP2B1, AXL, BAG2, BCL3, BEX1, CAST, CAV1, CCL18, CCN1, CCN2, CCN5,
CCT3, CD163, CD44, CD55, CD9, CDH3, CDKN1A, CDR2L, CENPE, CENPF, CHIC2, CHIT1, CLDN1, CNIH4, COCH, COL10A1, CORO1C, CRISPLD2, CSGALNACT1, CSGALNACT2, CTSB, CXCL8, CYP27B1, CYP51A1, DACH1,
DCBLD2, DDX3Y, DEGS1, DENND5A, DIAPH2, DIO2, DKK1, DKK3, DNAJA1, DNAJB2, DNAJC6, DRAM1, DSG2, DST, DUSP8, ECPAS, EMP1, ENC1, EOGT, EREG, F3, FASN, FASTKD5, FHL2, FHOD3,
FLNA, FOSB, FOSL1, FSTL3, GABPB1, GBP2, GCH1, GLIPR1, GPM6B, GPR161, GPRC5A, GRB2, GREB1, GREM1, GSDME, HACD1, HBEGF, HIRA, HMOX1, HNRNPH1, HOMER3, HSD11B1, HSPA6, IFRD2, INHBA,
INHBB, ISG20, ITFG1, JPT1, JUN, JUNB, JUND, KCNN4, KIF14, KIF20A, KPNA2, KRT14, KRT5, KRT7, KRT81, L1CAM, LAMB1, LAMC2, LAPTM4B, LDLR, LIMCH1, LMO3, LRRN3, MAFG, MAMLD1,
MAST2, MATN2, MCL1, MCUB, MICAL2, MKI67, MKNK2, MOCOS, MS4A1, MT1E, MT1F, MT1G, MT1H, MT1HL1, MT1X, MYH11, MYO5A, MYO6, NANS, NAV2, NEBL, NELL2, NNMT, NOAZFP, NR1H2,
NUP85, OGFRL1, OGN, OXSR1, P2RX5, PALLD, PBK, PCDH9, PCP4, PDE8B, PEA15, PEG3, PFKFB3, PHLDA1, PHLDA2, PIP, PLA2G7, PLAUR, PLCB4, PLEK2, PLIN3, PLK1, PNMA8A, PPP2CB, PPP3CA,
PRKAR2B, PRNP, PRPS2, RAD23B, RAP1GAP2, REEP5, RELB, RFX5, RGCC, RGS13, RHOB, RIN2, RIOX2, RIPK2, RNF19B, RPL36AL, RPS4Y1, RRAS2, RRP12, RSL24D1, S100A2, SACS, SAMD4A, SAT1, SCD,
SEC62, SERPINB2, SERPINB7, SFPQ, SFRP1, SFRP4, SINHCAF, SLC12A2, SLC19A2, SLC31A2, SLC39A8, SLC43A3, SLC7A5, SMS, SMURF2, SNAPC1, SPDL1, SPHK1, SPOCK1, SQLE, STAR, SYT1, TAOK3, TFF1, TGFB1I1,
THBS1, THBS4, TKT, TMEM158, TMEM268, TPM4, TRIM14, TUBB6, TUFT1, UAP1, UBE2S, USP13, UTP14A, VSIG4, WIF1, WSB2, WWC1, ZNF281, ZNF804A, ZYX

Down-regulated or lower (241):
RNF128 VPS72 VPS11 LPAR6 HNMT ALOX5 ZNF415 PDZK1 CADPS2 MDFIC ECHDC2 ARMCX6 BTN3A1 AKAP7 CHI3L1 CP TMEM14A CLIC5 AKR7A2 SLC4A4 POLR2L SC5D HLA-DPB1 PLBD1 LRRC17
TSPAN7 SOX11 EXTL2 SALL2 DNAJA3 OXA1L AKR1B10 TMEM135 ZSCAN18 CD200 CETN2 TMEM176B NDUFB7 NCAPD3 HOXA5 ERAP1 VCAM1 COL3A1 HOXB2 DAPK1 GPC3 SST LDB2 NDUFV1 CLDN10
FZD4 KCTD12 KLK6 TOMM70 PLPP3 NDN SPINK1 WASL SKAP2 SCRG1 IL17RB BBS1 NDUFS8 ADH5 HLA-C NME4 SPRY1 LGALS9 CXCL14 TNFAIP6 OLFML3 AQP1 ANKRD10 CH25H VPS28
SLC1A1 RASGRP1 AKR1C3 PTP4A3 RAD9A ABHD2 SLC12A7 COXFA4L2 PRDX2 TMEM97 SELENBP1 TXNDC9 CYBA MDK ANKRD46 MCM6 DCK MSRB1 TRAPPC4 B4GAT1 BHMT2 PCLAF SSBP2 SNRNP25 COA3
DEPP1 ANXA4 IDH1 SELENOP VAMP3 ENPP4 UXS1 SKP2 WNT5A PPP1R3C AKR1C2 LYZ COLEC12 CHN2 RARRES2 AMDHD2 SCGB1D2 IDH2 TOP2A HMG20B IFITM2 ABHD10 RCN2 COG2 RPA3
EMX2 SLC46A3 TNFRSF11B CRIP1 GSTA4 NPRL2 POSTN SERPINE2 SRGN RAMP1 ARMCX2 UBE2A TSPAN12 BGN AKR1C1 MAGED1 RCAN1 MTRR YIF1A GSTP1 PSMB9 FGL2 UNG TXNIP SIK3
DAD1 ADD3 PLCXD1 HMGN3 MX1 CDK1 CLC ANKRD49 CIB1 FBXO3 IMPA2 FCGRT NPAT LYPD1 KCNE4 CD36 ERGIC3 STUB1 HILPDA PLAAT4 ITM2A TRIB2 POLR2G SUB1 PLVAP
PDZK1IP1 C1GALT1 CCNE1 PSMB8 HAPLN1 UGT2A3 STARD7 PCOLCE PYCARD IFITM1 SLC37A4 ANPEP EPN2 NSL1 LPCAT1 TRAPPC2L SCAND1 EIF5A TST BAD ADAM28 ROGDI TSPAN6 A2M NAA40
CPNE1 IMP3 MFAP2 CYB5A GATM HLA-F TMEM126B IFIT1 CRYL1 ISYNA1 CA2 FIS1 MCM5 ZIC1 ADARB1 ZNF586 PCNA ACOT7 HEBP2 FABP5 TM4SF1 TMEM100 MX2 FGFR3 COL1A2
HPGD COX5B KLHL9 HP TCTA OAS1 AGT SPON1 EFNB2 ACAD8 SUOX LGALS3BP SLC2A10 PCK1 BBOX1 SPRY4
